Gene list: CPC002 HCC515 6H-gw 441756-10.0
Species: Homo sapiens
Database: Enrichr library LINCS L1000 Chem Pert
Set type: genes differentially expressed after treatment with a drug or compound
Resource: https://clue.io/

Up-regulated or higher (34):
- MYOZ1 (myozenin 1)
- BUB1 (BUB1 mitotic checkpoint serine/threonine kinase)
- IDH3A (isocitrate dehydrogenase (NAD(+)) 3 catalytic subunit alpha)
- DCUN1D4 (defective in cullin neddylation 1 domain containing 4)
- P2RY14 (purinergic receptor P2Y14)
- ALDH7A1 (aldehyde dehydrogenase 7 family member A1)
- CLEC4A (C-type lectin domain family 4 member A)
- POLR1HASP (POLR1H antisense, pseudogene)
- C2orf72 (chromosome 2 open reading frame 72)
- PREPL (prolyl endopeptidase like)
- PPIL2 (peptidylprolyl isomerase like 2)
- NUDT7 (nudix hydrolase 7)
- TCF20 (transcription factor 20)
- CNOT7 (CCR4-NOT transcription complex subunit 7)
- CD40 (CD40 molecule)
- CA14 (carbonic anhydrase 14)
- OXA1L (OXA1L mitochondrial inner membrane insertase)
- CYP2A7 (cytochrome P450 family 2 subfamily A member 7)
- CAMK2B (calcium/calmodulin dependent protein kinase II beta)
- CPS1 (carbamoyl-phosphate synthase 1)
- SYT1 (synaptotagmin 1)
- REX1BD (required for excision 1-B domain containing)
- AMDHD2 (amidohydrolase domain containing 2)
- ERG (ETS transcription factor ERG)
- UBR7 (ubiquitin protein ligase E3 component n-recognin 7)
- CALU (calumenin)
- TRIM13 (tripartite motif containing 13)
- CEP104 (centrosomal protein 104)
- ZNF862 (zinc finger protein 862)
- NOX4 (NADPH oxidase 4)
- ZNF839 (zinc finger protein 839)
- G6PC2 (glucose-6-phosphatase catalytic subunit 2)
- HNF4A (hepatocyte nuclear factor 4 alpha)
- C5 (complement C5)

Down-regulated or lower (65):
- BRD3OS (BRD3 opposite strand)
- LRP3 (LDL receptor related protein 3)
- RREB1 (ras responsive element binding protein 1)
- NPEPL1 (aminopeptidase like 1)
- PTPRA (protein tyrosine phosphatase receptor type A)
- CTNNA1 (catenin alpha 1)
- CDC42 (cell division cycle 42)
- VIPAS39 (VPS33B interacting protein, apical-basolateral polarity regulator, spe-39 homolog)
- AURKA (aurora kinase A)
- KPNA6 (karyopherin subunit alpha 6)
- IGHM (immunoglobulin heavy constant mu)
- ATP2A3 (ATPase sarcoplasmic/endoplasmic reticulum Ca2+ transporting 3)
- AKT3 (AKT serine/threonine kinase 3)
- ITSN1 (intersectin 1)
- AAGAB (alpha and gamma adaptin binding protein)
- CD7 (CD7 molecule)
- KCNK7 (potassium two pore domain channel subfamily K member 7)
- PRAF2 (PRA1 domain family member 2)
- SNTB2 (syntrophin beta 2)
- ETF1 (eukaryotic translation termination factor 1)
- PACRG (parkin coregulated)
- ZNF365 (zinc finger protein 365)
- HSPA13 (heat shock protein family A (Hsp70) member 13)
- ABHD2 (abhydrolase domain containing 2, acylglycerol lipase)
- PKLR (pyruvate kinase L/R)
- CYLD (CYLD lysine 63 deubiquitinase)
- ANO2 (anoctamin 2)
- AP1S1 (adaptor related protein complex 1 subunit sigma 1)
- KRIT1 (KRIT1 ankyrin repeat containing)
- KIF18B (kinesin family member 18B)
- ITM2B (integral membrane protein 2B)
- SEC61A2 (SEC61 translocon subunit alpha 2)
- HSPA1A (heat shock protein family A (Hsp70) member 1A)
- ANKRA2 (ankyrin repeat family A member 2)
- PGRMC1 (progesterone receptor membrane component 1)
- CD163 (CD163 molecule)
- NRIP3 (nuclear receptor interacting protein 3)
- TARBP1 (tRNA guanosine 2 -O-methyltransferase TARBP1)
- ARG1 (arginase 1)
- DYRK1A (dual specificity tyrosine phosphorylation regulated kinase 1A)
- ACTL7A (actin like 7A)
- FAM234B (family with sequence similarity 234 member B)
- PPP2R5A (protein phosphatase 2 regulatory subunit B'alpha)
- CDC40 (cell division cycle 40)
- GJD2 (gap junction protein delta 2)
- ASGR2 (asialoglycoprotein receptor 2)
- TMEM97 (transmembrane protein 97)
- CASKIN2 (CASK interacting protein 2)
- BRCA2 (BRCA2 DNA repair associated)
- REEP4 (receptor accessory protein 4)
- PEX11A (peroxisomal biogenesis factor 11 alpha)
- IL16 (interleukin 16)
- BLCAP (BLCAP apoptosis inducing factor)
- KALRN (kalirin RhoGEF kinase)
- ATAD2 (ATPase family AAA domain containing 2)
- CLDN7 (claudin 7)
- RTN3 (reticulon 3)
- RPA1 (replication protein A1)
- NRIP2 (nuclear receptor interacting protein 2)
- ARHGAP26 (Rho GTPase activating protein 26)
- LAX1 (lymphocyte transmembrane adaptor 1)
- ANAPC5 (anaphase promoting complex subunit 5)
- CCND2 (cyclin D2)
- LMX1B (LIM homeobox transcription factor 1 beta)
- HBS1L (HBS1 like translational GTPase)
